GPR31 knockdown 96h A549
Homo sapiens, Enrichr library L1000 Kinase and GPCR Perturbations

Set type: genes differentially expressed after knockdown, knockout, mutation or overexpression of the named gene
Resource: https://clue.io/

Up-regulated or higher (300):
OR6A2, RPS24, FOXE3, NEUROG3, NOL10, ZIC4, CSNK1E, PIK3R3, LOC257152, TAF6L, MAU2, TLL1, DOT1L, DRG2, UBC, PCDH11X, CC2D1A, PCSK6, H3C6, AANAT, GAD2, FCGR1A, NYX, LIMD1, PIWIL2,
WAPL, TRPC7, CLTCL1, GFM1, HTR7, RCVRN, H2BC11, POLD4, TAAR3P, AKAP11, SLC6A5, ZNF419, ABCD1, NALF2, POU3F1, RPL13A, CYP2U1, MBD5, DELEC1, ADAM7, GIGYF2, RNF17, RPL7A, GDF11, EML3,
FUBP1, NPHP4, FLJ13224, MTOR, COL4A3, FGF6, PCDH11Y, ADRA1D, SMG6, PDX1, LOC1720, WDR44, SEMA3D, KEAP1, FBXO22, KIF25-AS1, ZNF112, H4C6, PPBPP2, KISS1, CADPS, AMELY, EPM2A, IFT54, PRAMEF12,
PUF60, TAS2R8, HERC2P3, USP19, PSORS1C1, GRIK4, H2BC15, EDDM3A, ACR, GPR173, PRPF6, ZNF155, IFNA10, ACSL6, AP4E1, AFF2, TNP2, DDX42, BFSP2, HES2, HCN2, ZFTRAF1, KIF5C, CCT6B, RBM26,
GPR75, KDM4A, NPVF, PRKD1, PCDHGA1, DRD3, OR2B2, NPY4R, ADAMTS20, B3GNT1, TNFRSF8, PREX2, GPX5, SYMPK, ZXDB, CPLANE1, HPS1, EOGT, OXCT1, TMC7, CTAGE1, GUCY1B2, SMG7-AS1, POFUT2, RFPL1S,
CDH8, EDDM3B, LOC282997, IFNA1, CHD7, KRTAP4-7, PLA2R1, MORC1, SPATA31C2, LOC57399, HR44, CDKL5, N4BP2L2-IT2, CRISP1, RPS29, MCF2, PTK2B, IL12RB1, CAPN11, TAAR5, ANKRD34C, ZNF75D, ADAMTS7, OR1E1, H3C1,
CD101, VPS13B, IFNA2, RPS6, FBXO4, HLA-DOA, PFKFB2, OTOF, TTLL3, CPSF4, LCOR, MAT2A, POLR1C, XCR1, LOC100287387, ULK2, COLQ, P2RX3, ELAC1, DLX4, MED14, ADRB2, MAN2C1, WBP4, HOXB8,
LRRN2, AMOT, KCNK13, MSI1, PIGV, SMIM2, ANK1, KAT2A, FOXO4, PDPR, NHLH2, KMT2D, SFSWAP, DAB1, RNMT, BTN1A1, CTSL, GHSR, SENP6, EDA, FBXO38, RS1, G6PC2, B3GAT3, DNASE1L1,
SLC6A9, LY6G6E, CHRNA1, BRD8, GNG13, KCNMB3, GUCY2F, URB1, NPY2R, OR7A10, NPPC, FBXW10B, CACNG5, LHCGR, EEF1G, FOXD2, MAPK4, RPS15, CD68, SLC2A4, TEX12, TAS2R16, KRT37, FRAS1, FAM224A,
HEXA, DNAJB12, ZNF79, RETREG2, LARP4B, DHRS12, FRMD1, SERPINB10, IL33R, PATZ1, MIP, TAS2R7, AAK1, RAB40A, TAF7L, OR2S2, ASCL3, SP3P, LOC157562, EMC1, GPR15, COL11A2, SLC2A11, PFN1, ALPG,
NSUN7, EIF4G3, IL17A, GRM6, NEUROD2, HMHB1, RAVER2, ZNF613, INTS11, OCM2, BPY2, SLC12A4, PHTF1, GPR137, FSTL4, GRIN2B, MAGEC3, OR2F1, NRXN3, TTC4, BFSP1, TIAM2, GPATCH8, AAMP, TSC22D2,
RFX1, FSHR, ZNF549, PGP, LATS1, SIGLEC8, MGAT3, PAPOLG, BTC, SYF2, NLRP3, SETDB1, ERBB3, JAK3, MID2, C3orf36, IDUA, QTMAN, OR2H1, MBL1P, ABCA11P, RPS4X, KIAA1661, PRDM9, PDZD7

Down-regulated or lower (300):
RDH8, CHERP, ARPP19, CACTIN, RPL18, RNF170, ABCB11, ALPI, THUMPD1, KIR3DL3, TNP1, PROZ, TOLLIP, POLR3G, NXT1, PGRMC1, GLYR1, TBL2, SLC6A7, HNRNPAB, RIBC2, SMAD9, DTX2P1-UPK3BP1-PMS2P11, DDN, KRT19P2,
SYT12, TRIP11, VTI1B, ART1, TOP3A, KCNA4, CSRP1, LOC80054, SEC14L4, ZNF132, IKZF4, LMTK2, RBPMS, C8A, KAT8, HNRNPM, ADAMTS2, RABL6, SSX7, CAMK2A, EDEM3, RAD51, IFNAR2, CNTNAP2, GAPDH,
ANKS1B, CEP152, NF2, UBE2D4, LFNG, ACTL6B, PIN1P1, WNT3, FAABTP, RPL12, CDK5RAP2, SLC39A9, CGGBP1, CNGB1, TUB, NCS1, CACNG3, CDC25A, RAB30, CBL, CRYGA, WRAP53, MRPS2, ZBP1, CDK20,
N4BP2L1, RPLP0, SLC35B1, EPB41L4A, LOC100131298, POLR2J4, C1orf159, PTPRS, HIRIP3, HIC1, FH, SAP30BP, CSF2, ZNF335, LINC01565, CEBPB, ST8SIA3, STAG3L4, HAX1, PAFAH1B2, SNAPC4, ELAC2, SNX6, IGLV6-57, MAST1,
BMP8B, SLC9A3, REEP5, TMEM212, N4BP1, XYLB, KHDRBS2, SPIN2A, TTLL5, DLD, PITPNB, ACTR5, GOLGA2P5, SLCO5A1, ZNF280B, HTR5A, BLVRA, GALK2, KCNQ4, UBE2L6, KCNH4, NRL, ZNF506, CCNJL, CAMTA2,
DKKL1, GUCA1B, NPHP1, LRRC37BP1, SMIM8, SPTLC2, GJA8, TPSD1, C11orf24, TM9SF2, SLC15A1, BNIP1, APC, PIERCE1, PPIA, KCNH1, CACNA2D1, MAPKAPK5-AS1, PGM1, ICMT, KCNA2, TEX41, NDST4, TLL2, F2,
NR1I3, HEXA-AS1, MED27, RAB1A, GRIP1, ADCY2, TIMM17A, HSD3B1, ARHGAP1, SPPL2B, PRSS23, LOC100129648, SLITRK2, UGDH, SARDH, SLC66A1, APOO, RPL21, NUDT7, JPT2, LENEP, PCDHB1, ABI2, GPR25, ZNF174,
TFIP11, POU6F1, HTR4, ZSWIM1, GNPTAB, MTMR8, SAA3P, BAD, AURKB, SFXN1, AMBP, UBE2L3, NTN1, PCSK7, RPS3A, QPCTL, MYCNOS, ZNF671, DPM2, OR1F1, AVPR1B, LZTS1, SLC30A5, UBE2C, WDR55,
KCNJ9, CRCP, SH2D3A, APBA1, GRTP1, SHPK, MYO7B, DLGAP2, SENP5, DDX28, MXD3, CLPP, POLR3F, LAMA1, RPL32, RPL23AP53, IFT22, STX2, NR2F6, EEF1A1, EMC3, PCDHB11, JPH2, CENPF, PTCD1,
CLTA, ANKRD40, TMCO1, OPRM1, CA5A, C2orf72, KRT83, MTMR2, PCDHB8, C9ORF38, CASR, RPGRIP1, MOGAT2, TACO1, KDELR2, RPSA, BRD3OS, OPRL1, TNFRSF9, CHRNA6, NUSAP1, TYRO3, ERC1, RNF185, IQCE,
STAU1, FAM186A, GPR31, GABRR2, ACOT9, CBX8, WDTC1, MYL7, RPS15A, ROCK2, ARHGAP26, LOC647070, TP53BP1, TRPM8, IMPDH1, EDN1, LINC00474, PMS2P1, AGFG2, NR6A1, KCNB2, TNFRSF13B, CSNK1G1, ING2, YWHAH-AS1,
FARP2, FOXC2, ACKR5, ETV3, ATAD5, GAS8-AS1, USP7, F11, IBA57, LINC01587, SLC66A3, TRBC2, IGHG1, RPL9, PACC1, PCBD1, PMS2P3, POLR3D, EPCIP, CHAF1A, DRD4, RNF31, JTB, TWF2, PCMT1
